Gene set: Balsalazide (sodium hydrate)_CFPAC-1
Species: Homo sapiens
Database: Harmonizome dataset Tahoe Therapeutics Tahoe 100M Perturbation Atlas
Description: Balsalazide (sodium hydrate) perturbation in CFPAC-1 cell line (Tahoe Therapeutics)
Set type: drug perturbation
Association: gene-drug perturbation associations by differential expression of gene following drug perturbation
Measurement: gene expression by RNA-seq

Increased expression (100):
IGFBP3, SAMD4A, CD55, DTNA, TGM2, LMO7, P4HB, VEGFA, GRB10, FTH1, PPARD, APLP2, PITPNC1, RCOR1, TSC22D2, BRD2, MACF1, HIVEP2, ESYT2, NR3C1, MCL1, ITGA2, ZSWIM6, MYO1E, HLA-A,
RIMKLB, PCBP2, IGF2BP2, MAP4K4, MX1, STC1, SRP54, JUP, DST, ELL2, ABL2, SGMS2, ZMIZ1, POTEF, PLEC, PRSS8, SLC2A1, SERPINA1, MYH9, PLS3, HELZ, GPCPD1, CAMK1D, SVIL, COPA,
AKAP12, IFIT2, MSN, RBCK1, BCAR3, NOTCH2, SPAG9, BHLHE40, SPTBN1, UBASH3B, UBC, PPP1R13B, TIMP2, INTS6, PPDPF, NPAS2, ITGA6, NIPA1, FOS, EPAS1, UBA6, PARD3, PABPC1, NEDD4L, ARHGAP42,
SLCO4A1, SEC24A, ARIH1, MYO5B, MAML3, DIP2B, TMC5, NCOR2, ZNRF1, TINAGL1, MAST4, CTBP2, PICALM, SEPTIN9, AHNAK2, TGFB1, CRIM1, RREB1, ZFYVE28, KDM5B, CIB1, ATF3, EEF2, TNFRSF6B, SPSB1

Decreased expression (100):
- TMSB10 (thymosin beta 10)
- PTMA (prothymosin alpha)
- HIF1A (hypoxia inducible factor 1 subunit alpha)
- TPT1 (tumor protein, translationally-controlled 1)
- TMSB4X (thymosin beta 4 X-linked)
- MT2A (metallothionein 2A)
- NAMPT (nicotinamide phosphoribosyltransferase)
- ATP1B1 (ATPase Na+/K+ transporting subunit beta 1)
- ERO1A (endoplasmic reticulum oxidoreductase 1 alpha)
- ACTG1 (actin gamma 1)
- ITGB1 (integrin subunit beta 1)
- RPL23 (ribosomal protein L23)
- ASPH (aspartate beta-hydroxylase)
- HLA-B (major histocompatibility complex, class I, B)
- FUT8 (fucosyltransferase 8)
- MMP7 (matrix metallopeptidase 7)
- LAMB3 (laminin subunit beta 3)
- KLF6 (KLF transcription factor 6)
- RPS24 (ribosomal protein S24)
- VIM (vimentin)
- RPS8 (ribosomal protein S8)
- PGK1 (phosphoglycerate kinase 1)
- ARL6IP1 (ARL6 interacting reticulophagy regulator 1)
- RPLP1 (ribosomal protein lateral stalk subunit P1)
- EIF1 (eukaryotic translation initiation factor 1)
- RPL35A (ribosomal protein L35a)
- HSPA5 (heat shock protein family A (Hsp70) member 5)
- RPL19 (ribosomal protein L19)
- SLC38A1 (solute carrier family 38 member 1)
- RPL34 (ribosomal protein L34)
- CD2AP (CD2 associated protein)
- RTN4 (reticulon 4)
- SLC5A3 (solute carrier family 5 member 3)
- IER3 (immediate early response 3)
- RPS21 (ribosomal protein S21)
- HSP90AA1 (heat shock protein 90 alpha family class A member 1)
- S100A6 (S100 calcium binding protein A6)
- IRAK3 (interleukin 1 receptor associated kinase 3)
- RPL11 (ribosomal protein L11)
- RPL9 (ribosomal protein L9)
- ISG15 (ISG15 ubiquitin like modifier)
- COXFA4L3 (cytochrome c oxidase associated subunit FA4L3)
- ANXA2 (annexin A2)
- SEMA4B (semaphorin 4B)
- RPLP0 (ribosomal protein lateral stalk subunit P0)
- CALM2 (calmodulin 2)
- KRT19 (keratin 19)
- ALCAM (activated leukocyte cell adhesion molecule)
- NUCKS1 (nuclear casein kinase and cyclin dependent kinase substrate 1)
- ARPC2 (actin related protein 2/3 complex subunit 2)
- PLAU (plasminogen activator, urokinase)
- FAM162A (family with sequence similarity 162 member A)
- RPS27A (ribosomal protein S27a)
- TM4SF1 (transmembrane 4 L six family member 1)
- LAMC2 (laminin subunit gamma 2)
- SNAPC1 (small nuclear RNA activating complex polypeptide 1)
- RPS3 (ribosomal protein S3)
- GCC2 (GRIP and coiled-coil domain containing 2)
- RPS6 (ribosomal protein S6)
- IFI16 (interferon gamma inducible protein 16)
- F3 (coagulation factor III, tissue factor)
- SCD (stearoyl-CoA desaturase)
- KPNB1 (karyopherin subunit beta 1)
- EREG (epiregulin)
- CANX (calnexin)
- HNRNPA2B1 (heterogeneous nuclear ribonucleoprotein A2/B1)
- RPL37A (ribosomal protein L37a)
- NT5C2 (5'-nucleotidase, cytosolic II)
- RRBP1 (ribosome binding protein 1)
- RACK1 (receptor for activated C kinase 1)
- RPS19 (ribosomal protein S19)
- CD46 (CD46 molecule)
- PTTG1IP (PTTG1 interacting protein)
- PLAUR (plasminogen activator, urokinase receptor)
- HSP90AB1 (heat shock protein 90 alpha family class B member 1)
- EPCAM (epithelial cell adhesion molecule)
- RPL37 (ribosomal protein L37)
- B2M (beta-2-microglobulin)
- VDAC1 (voltage dependent anion channel 1)
- SLC25A36 (solute carrier family 25 member 36)
- TPM1 (tropomyosin 1)
- CXCL8 (C-X-C motif chemokine ligand 8)
- S100A10 (S100 calcium binding protein A10)
- ANKRD1 (ankyrin repeat domain 1)
- RPS23 (ribosomal protein S23)
- KDM3A (lysine demethylase 3A)
- RPL31 (ribosomal protein L31)
- MT1X (metallothionein 1X)
- YWHAB (tyrosine 3-monooxygenase/tryptophan 5-monooxygenase activation protein beta)
- CP (ceruloplasmin)
- RPS29 (ribosomal protein S29)
- NDRG1 (N-myc downstream regulated 1)
- GNAS (GNAS complex locus)
- RPL12 (ribosomal protein L12)
- DDX5 (DEAD-box helicase 5)
- PHF3 (PHD finger protein 3)
- RPS16 (ribosomal protein S16)
- TOP1 (DNA topoisomerase I)
- ZMYND8 (zinc finger MYND-type containing 8)
- NPEPPS (aminopeptidase puromycin sensitive)
